# LJP005 SKBR3 3H-YM-201636-10

Organism: Homo sapiens
Source: Enrichr library LINCS L1000 Chem Pert
Set type: genes differentially expressed after treatment with a drug or compound
Resource: https://clue.io/

Up-regulated or higher (25):
- CDKN1B (cyclin dependent kinase inhibitor 1B)
- MYO1B (myosin IB)
- NKG7 (natural killer cell granule protein 7)
- CCL5 (C-C motif chemokine ligand 5)
- DDX3Y (DEAD-box helicase 3 Y-linked)
- STC2 (stanniocalcin 2)
- LGALS1 (galectin 1)
- PENK (proenkephalin)
- TSPAN13 (tetraspanin 13)
- HCAR3 (hydroxycarboxylic acid receptor 3)
- SRGN (serglycin)
- HMGB2 (high mobility group box 2)
- SPTLC2 (serine palmitoyltransferase long chain base subunit 2)
- KRT19 (keratin 19)
- MYBPC1 (myosin binding protein C1)
- ANXA2 (annexin A2)
- SH3YL1 (SH3 and SYLF domain containing 1)
- CDC42 (cell division cycle 42)
- RFC5 (replication factor C subunit 5)
- LEPR (leptin receptor)
- DEPP1 (DEPP autophagy regulator 1)
- EFEMP1 (EGF-like fibulin extracellular matrix protein 1)
- CCNG2 (cyclin G2)
- CDH1 (cadherin 1)
- TPD52L1 (TPD52 like 1)

Down-regulated or lower (26):
- A2M (alpha-2-macroglobulin)
- ACTG2 (actin gamma 2, smooth muscle)
- ADIRF (adipogenesis regulatory factor)
- BHLHE41 (basic helix-loop-helix family member e41)
- CD200 (CD200 molecule)
- DEFB1 (defensin beta 1)
- DEGS1 (delta 4-desaturase, sphingolipid 1)
- DHRS2 (dehydrogenase/reductase 2)
- FOS (Fos proto-oncogene, AP-1 transcription factor subunit)
- GAL (galanin and GMAP prepropeptide)
- GUCY1A1 (guanylate cyclase 1 soluble subunit alpha 1)
- HMGCS1 (3-hydroxy-3-methylglutaryl-CoA synthase 1)
- HOXB2 (homeobox B2)
- HOXB6 (homeobox B6)
- L1CAM (L1 cell adhesion molecule)
- MFSD12 (major facilitator superfamily domain containing 12)
- MUC16 (mucin 16, cell surface associated)
- NNMT (nicotinamide N-methyltransferase)
- NR4A2 (nuclear receptor subfamily 4 group A member 2)
- PTPRC (protein tyrosine phosphatase receptor type C)
- RGS1 (regulator of G protein signaling 1)
- RGS5 (regulator of G protein signaling 5)
- ROBO1 (roundabout guidance receptor 1)
- RUFY3 (RUN and FYVE domain containing 3)
- SNAI2 (snail family transcriptional repressor 2)
- XIST (X inactive specific transcript)
